Organism: Homo sapiens
Source: Harmonizome dataset LINCS L1000 CMAP Chemical Perturbation Consensus Signatures
Set type: small molecule perturbation
Association: gene-small molecule associations by differential expression of gene following small molecule perturbation
Measurement: gene expression by L1000 assay

Increased expression (1):
NFKB2

Decreased expression (2):
IL26, CHEK1

Gene set: SA-243193
